Set: LJP008 A549 24H-LY2603618-1.11
Species: Homo sapiens
Database: Enrichr library LINCS L1000 Chem Pert
Set type: genes differentially expressed after treatment with a drug or compound
Resource: https://clue.io/

Up-regulated or higher (3):
- CDKN1A (cyclin dependent kinase inhibitor 1A)
- KLF4 (KLF transcription factor 4)
- REEP1 (receptor accessory protein 1)

Down-regulated or lower (17):
AEBP1, ASPN, COL10A1, COL11A1, IGL, MT1E, MT1F, MT1G, MT1H, MT1HL1, MT1X, PRDX2, RNF144A, SCNN1A, SFRP4, VCAN, XYLT1
